Gene list: Cisplatin-1.17 mg/kg in Saline-Rat-Liver-5d
Species: Rattus norvegicus
Database: Enrichr library DrugMatrix
Set type: genes differentially expressed in rat or human cells and tissues after a compound
Resource: https://ntp.niehs.nih.gov/drugmatrix/

Up-regulated or higher (313):
Psma4 Hspa8 Rnf5 Wdr12 Cops9 Ei24 Apoe Gadd45gip1 Ube2v2 Rbis Akap4 Atp5mc2 Gys2 Mrps35 Rida Ndel1 Ppp2r1b Asxl1 Nudt7 Mrfap1 Upb1 Psmd9 Hspe1 Nr0b2 Exosc5
Bri3 Rpl23 Vdac2 Scn4a Cept1 Mgst1 Ndufs7 Aig1 Slc25a30 Psat1 Ppp3r1 Dnajc12 Tmem205 Cbs Pemt Hacl1 Polg Rnps1 Mrps33 Mdh2 Pcbp1 Alb Snrpel1 Clec4f Papss1
Decr1 Dcxr Cyp3a23-3a1 Papolb Ghdc Acsl4 Trappc13 Cacybp Mgmt Mrps12 Papola Actr10 Alas1 Cyp3a18 Ibsp Tarbp2 Auh Nr1h4 Lias Apoa2 Orm1 Afg3l2 Cyp2c22 Iars1 Psma1
Slc27a2 Smpd1 Micos10 Ebpl C1qbp Nr1i2 Dhdds Hsd17b2 Ctss Dapk1 RGD1565157 Apoa1 Akr1d1 Rexo2 Xylb Selenbp1 Suclg1 Lgals8 Tnf Acox1 Retsat Ephx1 Lage3 UGT1A6 Pon1
Tsku Idi1 Ndufv2 Cpt1a Hadh Pnp Gamt Creg1 Spp2 Kcna2 Ak3 Fh Mbl1 Timm8a1 Akr7a3 Nit2 Timcc Prps1 Ebp Rmi1 Pdk4 Gclm Usp5 LOC120102456 Snx5
Hspb8 Polg2 Pacc1 Timm23 Tat Hoga1 Glod5 Ldha Ces1e Rmnd1 Pbld1 Pck1 Grpel1 Cpt2 Crot Cpb2 Eef1e1 Rack1 Rps19 Cyp7a1 Sod1 Hacd2 Srm Vdac3 Herpud1
Atp5f1d Ddc Ccng1 Slc10a1 Crat Clu Gsta2 Jkamp Esd Dynll2 Acy1 Gstm1 Gsta3 Gars1 Icam1 Rnf139 Slc3a2 Nedd8 Atp5f1a Guk1 Pxmp4 Lars1 Csad Reep6 Phlda3 Hmgcr
Banf1 Exosc4 Lrpprc Tmem97 Slc6a13 Psmb7 Pabir1 Mrpl11 Psmc1 Timm13 Use1 Fmo5 Nqo1 Slpi Perp RGD1563521 Ugdh Sccpdh Copz2 Hnrnpf Bcap31 Txn1 Rab5if Slc38a2 Serpina10
Nipsnap3a Etf1 Acaa1b Cp Katnbl1 Ndufb7 Havcr1 Faap24 Epcam Cyp51 Insig2 Msmo1 Glyatl2 Atp6v1f Pcmtd2 Selenop Stard7 Ssna1 Zfp36 Gstt3 Itih3 Bcas2 Lrp11 Sec11c Pon2
Akr1c3 C4bpb Ppcs Pold4 Ces1c Stradb Dlat Spon2 Abcc2 Vmp1 Sult1e1 Enc1 Acadm Akr1a1 Pex11a Psmd6 Cisd1 Arpin Vnn1 Pdlim1 Lamtor2 Btf3 Atf3 Gjb1 Jun
Cyp1a1 Ran Hadhb Hikeshi Dstn Rbbp7 Slc25a3 Nlgn2 Ndufb10 Slc25a25 Cycs Fcf1 Sult2a1 Pgam1 Lurap1l Ldhal1 Ppp4r3a Chchd6 Ccl22 Ppp2r5e Pgrmc1 Chchd3 Cyb5a HSD3B Tmem14c
Ftcd Ephx2 Mpst RGD1564906 Tfrc Snx3 Prdx2 Ca3 Psma6 Atp5pb Vps29 Lactb2 Tubb4b Gadd45a Sdcbp Farsb Tm4sf4 Cth Adtrp Acaa2 Rheb Pnpla2 Mrps5 Plpbp Capn15
Slc25a20 Churc1 Prdx1 Cdc42 Ugt2b15 Jade1 Mrps25 Ptpa Cope Sars1 Cldn3 Apoa5

Down-regulated or lower (287):
Aadac, Aadat, Abcb11, Abcc6, Acadl, Acadvl, Acly, Acox2, Acp2, Acsl1, Acyp1, Adhfe1, Adi1, Adora3, Alcam, Aldh3a2, Aldh6a1, Amfr, Ang, Apcs, Apoc1, Arap1, Arhgef19, Asgr2, Atp5f1c,
Atp5mc1, Atp5mc3, Atp5po, Atp6v0b, Avpr1a, Azgp1, Baat, Bach1, Bckdhb, Bnip3l, C17h6orf62-ps1, C18h18orf32, C1qa, C1s, C2, C3, C9, Canx, Carhsp1, Ccdc126, Ccl6, Cd302, Cd74, Cdc50a, Cdh1,
Cdh17, Cdo1, Ciao2a, Clp1, Col18a1, Comt, Cox5a, Cox7b, Cpq, Csrp1, Ctdsp1, Ctsc, Ctsf, Ctsh, Cul3, Cxcl12, Cyp1a2, Cyp2a2, Cyp2c11, Cyp2c6, Cyp2e1, Cyp2f4, Cyp4f6, Dab2ip, Dcaf4,
Dgat2, Dnase1l3, Dpp4, Dpyd, Dus1l, Ece1, Echdc2, Eef1b2, Eif2s1, Eif5, Enpep, Enpp3, Erlin1, Etfb, F10, F5, Fabp1, Fabp7, Fads1, Fads2, Fahd1, Fam120a, Fasn, Fbp1, Fbxo9,
Fbxw5, Fcna, Fetub, Fgb, Fth1, Furin, Gbe1, Gc, Gckr, Gk, Glul, Gne, Gnmt, Grhpr, Gucy1b2, Hand1, Hao2, Helz2, Hhex, Hmga2, Hprt1, Hrg, Hrk, Hsd3b7, Htra1,
Hypk, Ip6k1, Isca2, Itih4, Ivd, Kat2b, Kdelr2, Khk, Kmo, Lamp1, Lamp2, Lipc, Lmbrd1, LOC100125365, LOC100910973, LOC120101643, Lrp1, Lrpap1, Lypla1, Manf, Map2k5, Mat1a, Mgat4b, Mif, Mpc1,
Mpp1, Mrpl15, Mtarc2, Napa, Naxd, Ndufa3, Ndufa5, Ndufb8, Nfe2l2, Nfib, Nit1, Nlrp6, Notch2, Nr1h3, Nrep, Nt5e, Oas1k, Osgin1, Otc, Pah, Papss2, Pccb, Pdia4, Pdia5, Pecr,
Pfkfb1, Pgap6, Pigr, Pitpnb, Plbd2, Plg, Plpp3, Pmvk, Ppa1, Ppp2cb, Prkd3, Prodh1, Prodh2, Prph, Psmd2, Pts, Pttg1ip, Puf60, Pxmp2, Pyroxd2, Rab17, Rab38, Rarres2, Rbm8a, Rbp1,
Rcl1, Rdh11, RGD1565889, Rnase4, Rnf19a, Rnls, Rpl32, Rpl39, Rpl6, Rps10, Rps11, Rps15, Rps17, Rps20, Rps3a, Rpsa, RT1-Da, Sar1b, Sc5d, Sdc2, Sec23b, Selenof, Serp1, Serpina3c, Serpina3m,
Serpina3n, Serping1, Sert1, Shmt2, Slc19a2, Slc22a1, Slc22a18, Slc22a7, Slc25a10, Slc46a1, Slc6a18, Slc7a9, Slco2b1, Smpdl3a, Snw1, Son, Sparc, Spcs3, Sptbn1, Srd5a1, Ssr3, St3gal6, Stac3, Stat2, Stt3b,
Sult1a1, Sumo3, Syvn1, Tacr1, Tbca, Tgoln2, Tm9sf2, Tmed2, Tmed7, Tmed9, Tmem126a, Tmem176a, Tmem208, Tmem256, Tmpo, Tollip, Tpt1, Trap1, Tsc22d1, Tspan31, Tst, Tuba1b, Ube2l6, Ubl3, Ubqln1,
Ugp2, Uqcc2, Uqcrh, Urah, Uso1, Usp3, Vtn, Washc3, Wbp1l, Wfdc2, Zfp36l1, Zfp469
